# BRD-K65182930_NVP-AUY922_HCC515_24_h_1.11_um

Organism: Homo sapiens
Source: Harmonizome dataset LINCS L1000 CMAP Signatures of Differentially Expressed Genes for Small Molecules
Set type: small molecule perturbation
Association: gene-small molecule associations by differential expression of gene following small molecule perturbation
Measurement: gene expression by L1000 assay

Increased expression (100):
TCIM MAPK1IP1L RGS2 MAL CRELD2 RCN1 HSP90B1 MYL9 PIR DDX17 P4HA2 CPNE3 LPL FAM171A1 HSP90AB1 HSPE1 XBP1 EPHX1 ASS1 FXR1 COL4A5 CGA SATB1 CPS1 QPRT
ERMP1 PPIB XIST HMGCS1 KDM5B SLC11A2 HSPA8 SAT1 ADH1B FTH1 MSMB C1orf115 BASP1 S100P CD99 DNAJC15 KLHL24 PRSS23 GPX3 1060P11.3 CES1 SEC31A CREB3L2 TSPYL5 CARMIL1
C1QB SCD AQP3 EIF4B NUDT9 UGDH KRT5 AKR1C1 GABARAPL1 STAB1 ME1 AKAP8L ERBB4 CLU PLA1A HYOU1 NFE2L1 USP9X BPIFA1 AFF1 GLUL MAOA CXCL13 BEX4 PIK3R3
DNAJB4 AKR1C2 PDIA3 MEF2C DNAJB1 ABHD4 GADD45B TUSC3 KLHL9 HSPD1 HEY1 ATP9A HMOX1 SSR4 RANBP2 PLTP CRABP1 VWF CD163 HSPH1 AGR2 HSPA5 KRT13 CAMK2N1 PDCD4

Decreased expression (120):
MFHAS1, TGFBI, ZFP36L2, H4C3, DNMT1, CDC42, DEK, CD9, SOX9, PHLDA1, CDK2, RAB31, ETV1, LTF, ALOX5, MATN2, PNMA2, FKBP14, UNG, CDC25A, FGFR3, PLAT, PHLDA2, HLA-DPB1, GSAP,
LYPD1, FABP7, TRIM2, POLD3, PCNA, EREG, CDCA4, SPON1, CARD10, CDKN1A, MCM3, STX1A, OSBPL10, F2RL1, DUSP7, GMNN, HLA-DRA, PLK2, CENPU, EPHA2, IER3, TEAD4, RAP1GAP, DUSP4, IL13RA2,
CCP110, IFI16, LSP1, FEN1, CDT1, PXN, CAPN2, NT5E, DTL, MCM6, MCM5, PRSS3, PRKCA, PLBD1, POLE2, SOX11, SERPINA5, SPRY2, DPYSL2, EGFR, DPYD, ID4, S100A12, ID3, ELK3,
TNFRSF12A, WASHC4, AK4, DPY19L2P2, PRIM1, JUN, CKLF, CCL2, ANXA3, MCUB, MAPK9, EPHB2, USP1, MMP7, IGFBP3, ARHGDIA, KAT2B, PFKL, ITGA6, ITGB4, MYOF, RPS6KA1, MYC, MCM10, MET,
ARL4C, BHLHE40, INAVA, ID2, MYBL1, GINS2, PXMP2, ZFP36L1, HELLS, LAMC2, FOSL1, SUV39H1, MYBL2, MCM4, OLFM4, MYRF, ANXA1, TRIB2, DUSP6, CA2
